Organism: Homo sapiens
Source: LncRNA2Target, expression changes after lncRNA knockdown or overexpression

Genes that go up (58):
ABRA, ACTBP7, ADAM33, ADRA1D, ANKRD20A5P, ATP5PBP1, B3GALNT1P1, C2CD4D, CASC6, CRIPTOP5, CSNK1G2P1, DIRC3, FXYD2, GPR52, HMGN1P15, HNRNPCL1, HNRNPCP8, ITFG1-AS1, ITGB6, KBTBD11-OT1, KCTD12, KIAA1210, KIF26B, LINC00426, LINC00649,
LINC01360, LINC01585, LINC01606, LINC01940, LINC02133, LMO3, MANSC4, MLC1, ODF2-AS1, OR2T11, OSTCP8, PCSK2, PPIAL4A, RN7SL330P, RN7SL375P, RN7SL390P, RNU1-51P, RPL10AP2, RPL35AP35, RPS12P5, RPS27AP10, RPS27AP19, SLC22A31, SLC44A5, SOD2,
TMSB15B, TRIM9, UBE2V2P3, UGT1A6, UPK1A-AS1, VSTM5, YTHDF2P1, ZSCAN5B

Genes that go down (332):
ACKR4P1, ACTG1P23, ACTL9, ADRA2C, AGGF1P3, AKR1E2, ALG3P1, AQP12A, ARGLU1-DT, ARHGEF3-AS1, ARL2BPP2, ATG12P2, BCRP4, BGLT3, BMS1P19, BRINP3, C1DP5, C7orf57, CCDC179, CCNL2P1, CD164L2, CD24P2, CD27, CD3E, CD86,
CDC50CP, CELF6, CGB2, CHEK2P3, CKS1BP6, CLCA4, CLEC4OP, CLYBL-AS1, CRHBP, CSAG1, CTAGE15, CXCR1, DDC-AS1, DNM1P31, DPPA5P4, DUOXA2, DUSP15, EIF1P3, EIF4BP1, ELK2AP, EML2-AS1, ENPP7P12, EXOSC3P1, F5, FAM138C,
FAM187B2P, FAM43B, FAM86GP, FOLR3, FOXD4L1, FTCD-AS1, GARIN1B, GARIN4, GMCL1P2, GOLGA6B, GOLGA6C, GOT2P1, GPR152, GPR32, GSTT4, GUCY2GP, GUSBP5, H2BC2P, HCRT, HES3, HIGD1AP17, HMGB1P23, HMGB1P45, HMGB1P7, HMGN1P9,
HMGN2P39, HNRNPA1P5, HORMAD2-AS1, HRH2, HSPE1P7, IPMKP1, ISM2, KATNBL1P3, KCNH2, KCNIP3, KCNJ1, KCNMB2, KIR3DL2, KLHL2P1, KRT16P5, KRT17P4, KRT37, LHFPL7, LILRA1, LILRA2, LINC00555, LINC00557, LINC00656, LINC01115, LINC01438,
LINC01587, LINC01851, LINC01874, LINC01950, LINC02226, LINC02255, LINC02325, LINC02332, LINC02365, LINC02368, LINC02446, LINC02510, LINC02525, LINC03041, LNCOG, LTBP1, LY6H, LYVE1, MAPK6P4, MARK2P14, MEP1B, MIA, MIOXP1, MIR124-1HG, MIR1262,
MIR302B, MIR3139, MIR3181, MIR3196, MIR3197, MIR320E, MIR339, MIR3613, MIR3909, MIR3928, MIR4277, MIR4422HG, MIR4472-1, MIR4530, MIR4765, MIR4786, MIR5189, MIR548A1HG, MIR556, MIR5695, MIR583, MIR624, MIR627, MIR6749, MIR6830,
MIR6868, MIR8053, MIR936, MLNR, MTATP6P19, MTCO1P39, MTCO3P43, MTCYBP21, MTND1P23, MTND1P30, MTND2P26, MTND3P9, MTND4P16, MTND6P21, MTRF1LP1, MYL12AP1, MYOZ2, NANOGP7, NAV2-AS3, NBPF7P, NDFIP2-AS1, NDUFA5P10, NLGN4Y, NRG3-AS1, NUTF2P7,
NXPE1, NYX, ODAD2P1, OOSP1P1, OPN5, OR1L6, OR1Q1, OR2A13P, OR4G1P, OR56B3P, OR7A19P, OR7E23P, OR7E36P, OR7E7P, OR9I2P, ORM1, OXCT2P1, P4HA2-AS1, PAICSP5, PANCR, PCED1CP, PFN3, PGLYRP4, PLCXD3, PLGLA,
POM121L2, POU1F1, PPEF1-AS1, PPIAL4G, PRB3, PRB4, PRELID3BP7, PRKACG, PSMC1P12, PTGFR, PYCARD-AS1, RBM46, RDUR, RFPL4B, RN7SKP126, RN7SKP244, RN7SKP272, RN7SL152P, RN7SL251P, RN7SL346P, RNA5SP153, RNA5SP210, RNA5SP237, RNA5SP399, RNA5SP44,
RNA5SP445, RNA5SP474, RNU1-133P, RNU1-32P, RNU2-36P, RNU4ATAC11P, RNU6-1010P, RNU6-1045P, RNU6-106P, RNU6-1147P, RNU6-1164P, RNU6-1216P, RNU6-1254P, RNU6-125P, RNU6-1309P, RNU6-1310P, RNU6-299P, RNU6-30P, RNU6-313P, RNU6-32P, RNU6-331P, RNU6-354P, RNU6-376P, RNU6-414P, RNU6-425P,
RNU6-527P, RNU6-552P, RNU6-577P, RNU6-589P, RNU6-626P, RNU6-647P, RNU6-650P, RNU6-651P, RNU6-701P, RNU6-757P, RNU6-786P, RNU6-869P, RNU6-891P, RNU6-939P, RNU6-992P, RNU7-151P, RNU7-180P, RNU7-20P, RNU7-38P, RNY3, RPE65, RPL21P54, RPL23AP26, RPL35AP30, RPLP0P1,
RPS21P1, RPS26P11, RPS26P45, RPS26P55, RPS26P8, RPS27P26, RPS3AP40, RSPH10B, S100Z, S1PR3, SCGB1C2, SEPTIN4, SHISAL2B, SIAH1P1, SIGLEC18P, SIGLEC20P, SIGLEC9, SLC17A8, SLC22A7, SLC25A24P2, SLC5A4, SLIT2-IT1, SNORD114-21, SOX30, SPANXC,
SPATA31E1, SPATA31F2P, STUM, SULT6B1, TAF13P2, TBC1D3P2, TBX21, TCHH, TEKT4, TET1, TEX44, TMEM114, TMEM26-AS1, TMSB4XP8, TNMD, TRAV38-1, TRBV23OR9-2, TREML3P, TTC12, UCHL1, UGT1A2P, ULBP2, UNC93B4, UQCRBP3, WASH4P,
WFDC2, WNT8A, ZAN, ZFP64P1, ZNF285BP, ZNF300P1, ZNF560

Experiment: CAT5 experiment 221
